Gene list: Hes6 OE mouse GSE36433 sample 1432
Species: Mus musculus
Database: Enrichr library Gene Perturbations from GEO
Study: GSE36433
Set type: genes differentially expressed after knockdown, knockout, mutation or overexpression of the named gene
Resource: http://www.ncbi.nlm.nih.gov/geo/

Up-regulated or higher (295):
Abcc4, Acadm, Acsm3, Adam2, Adam9, Adgrv1, Ago2, Agr2, Aldoc, Amacr, Angpt2, Ankrd37, Apln, Arhgdib, Armcx1, Asap2, Asf1b, Aspm, Atl3, Aurka, Aurkb, Bckdha, Bckdk, Bhlhe40, Bhlhe41,
Bmpr1b, Bnip3, Bnip3l, Bzw2, C10ORF11, C16ORF59, C8ORF4, C9ORF89, C9ORF9, Ca9, Cables1, Ccnb2, Cdc20, Cdc25b, Cdc45, Cdca2, Cdk1, Cdkn3, Cdr2l, Cdt1, Cemip2, Cenpa, Cenpm, Cenpn, Cenpu,
Cep55, Chtf18, CKMT1B, Cks1b, Cks2, Cldn8, Col9a2, Comtd1, Coxfa4l2, Cpne4, Crip2, Crisp3, Ctnnal1, Ctps1, Ctsk, Ddit3, Ddit4, Ddx39a, Dhrs3, Dlgap5, Dnase2b, Dnlz, Dock10, Dpcd, Dpysl4,
Dus3l, Dync2i2, Ebp, Efnb2, Elf3, Endog, Eno1, Ero1a, F5, Fads1, Fam13a, Fam50a, Fam81a, Fancg, Fanci, Ffar2, Fos, Gadd45b, Gadd45g, Galnt13, Gapdh, Gask1b, Gdf15, Gins2, Gm40318,
Gmnn, Gpi1, Gpr160, Grpr, Gtse1, Gucy1a1, H4c3, Haus7, HBA2, Hilpda, Hjurp, Hk2, Hmmr, Hmox1, Insig2, Iqgap2, Isg20, Kat2a, Kdm3a, Khdrbs3, KIAA1324, Kif20a, Kif20b, Kif2c, Kntc1,
Lamc1, Ldha, Lgalsl, Lox, Lpar3, Lsm7, Magea1, Magea8, MAGEC1, Marchf11, Mcm2, Mcm5, Mcm7, Mdc1, Melk, Mgp, Mif, Mims1, Mknk2, Mmp7, MT1G, MT2A, Mtfp1, Nampt, Narf,
Ncapd2, Ndrg1, Nek2, Niban1, Nlgn1, Nmb, Myc, Nos3, Notch1, Nova1, Nsmce2, Nt5dc2, Nudt8, Nupr1, Nusap1, Odc1, Oip5, Or51e1, Oser1, Pbk, Pde4d, Pdlim1, Pdxp, Pfkfb3, Pfkfb4,
Pfkp, Pgk1, Pigr, Pimreg, Pkib, Pla1a, Plekhs1, Plod2, Plpp3, Pold1, Pole3, Polr2k, Popdc3, Ppfia4, Ppp1r15a, Ppp2r2a, Prc1, Prr11, Prss1, Prss3, Prss53, Ptprk, Pttg1, PTTG3P, Pxdn,
Pygb, Rap1gap, Rdh10, Rgs17, Rgs2, Rhobtb3, Rin2, Ripor2, Rit2, Rnu1-ps2, RNVU1-18, RNVU1-7, Rprml, Sack1d, Sap30, Sapcd2, Sars2, Scnn1g, Sf3a2, Sh3glb2, Sh3pxd2a, Shmt2, Sipa1l2, Slc16a3, Slc25a26,
Slc29a2, Slc2a8, Slc38a1, Slc44a5, Slco2a1, Smyd2, Smyd3, Snapc4, SNAR-A1, Sncg, Snhg1, Snhg7, SNORA12, Snord104, Snord13, Snord3a, SNORD3C, SNORD3D, Sox4, SPANXD, Spc24, Sqstm1, Ssna1, St7, Stc1,
Stc2, Syt4, Tacc3, Tfpi, Tk1, Tkt, Tll1, Tm4sf1, Tmem123, Tmem45b, Tmsb10, Tmsb15a, Tomm40, Top2a, Tox3, Trib3, Trip13, Trit1, Troap, Trpm4, Trpm8, Tsen54, Tspan13, Tspan8, TSPY2,
TSPY4, TSPY8, Ttk, Tubb3, TYMSOS, UGT2B10, UGT2B11, UGT2B28, Uhrf1, Vim, Vstm2l, Wdr13, Wdr45b, Wsb1, Ybx3, Yju2b, Zfp622, Zmynd19, ZNF395, Zyx

Down-regulated or lower (305):
Wfs1 Cplx1 SCD5 Steap2 VCX3B Tesc C15ORF52 Tspyl1 Slc49a4 Ckmt2 Skap2 Cbx7 Osbp Cpne3 Ephx1 Cds1 Nsg1 Ccdc69 Pigz Fuca1 Cpq CYCSP52 Nxn Taf15 Hibadh
Lcn15 Lactb2 Fstl1 Hibch Kif1a Pcyox1 Cd99l2 Pgm2 Fat1 Matn2 Pam Anxa1 Gsdme Snrk Aida Fhdc1 Adrb2 Plpp1 Lmo4 Rdh11 Slc16a9 Grb10 Tmem9b ZNF91 Pcdh11x
Slc41a1 KIAA1211L Rln1 TTTY15 Trp53inp2 Slc30a4 Peg3 VCX3A Rims3 Aldh9a1 U2af2 Mgst3 Ranbp3l LOC100130093 Cfd Laptm4b Secisbp2l Reg4 Lrrn1 Zscan18 Oprk1 Plekhb1 Fuca2 Arg2 Glud1
Apoe Nek1 Fndc5 Arhgef3 IFI27L2 Flnb Or51e2 Cfap69 Pja2 Scarb2 Csmd1 Tmem79 Tmt1a Pigx Antxr2 Rgl1 Eif4a2 Colec12 Cbln2 Nab1 Ddc Hmgcs2 Atp1b1 Aldh2 Etnk2
Begain Moap1 Polr3gl Rragb Ano10 RLN2 Nfxl1 Mmp16 VCX Meaf6 LINC00936 Plppr2 S100a16 Rab3gap1 Serpini1 Mfsd6 Adamts1 Sesn1 Zic2 Ctbs Zmiz1 Tmem59 Copg2 Chpt1 Hoxc8
Rnf150 Fam111a Prdx6 Gtf2e1 Amot Rhob Folh1 VCY Tinagl1 Cpe Bex1 H1f2 Parp9 Gpr137b Reep1 Klk4 Cobl Gnaq Cited2 Gramd2b Kif5c Qsox1 Ddit4l Fbxo15 Ndufb4
B3galt4 Plgrkt Aoc1 Igsf3 Fam171a1 Cmtm8 Tbc1d4 PCGEM1 PAGE1 SRSF8 Chpf Tmem158 Sema6a Fam135a Slc39a10 Mthfs Wnt5a Tef TCP10L Man2b2 RNA18S5 Acox2 Cyb561a3 Tshz3 Dcn
6430548M08Rik Arl1 Mafb Arf3 Gnrh1 Nipal3 Tm7sf2 Lamb2 Kcnu1 TRIM51 Lypd6b Metrn Unc13b Jag1 Abca1 Bcas1 Rftn1 Selenbp1 TRIM49 Id3 Tor1aip1 Efna5 ZNF680 Ppp3cb Tspan31
Lonp2 Slc45a3 Sytl4 Cox17 Lpcat3 Ifit2 Epyc Cwc15 Tmem59l Shc4 Klhl20 Pigh Nedd4l Glipr2 BCYRN1 Scnn1a Abcc8 Enpp5 Rab29 Igip Mboat2 Klhl1 Neto1 Irf2bpl VCX2
VCY1B Slc22a17 Ap3s2 Hbegf Rnf145 DEFB126 Apcdd1 Ldoc1 Itpk1 Arl6ip5 Hoxc13 Nucb2 Ackr3 CLUL1 Pcsk1n Prcp Sorl1 Brinp3 Oga Retsat Igf2r Myo1b Cmtm6 Nup93 Rasef
Fzd9 PCDH11Y Slc35a5 Acp3 Gstm3 Susd2 H2ac6 Fam174b Myl1 Ttr Endod1 Atp2a1 Tdp1 Ctsz Lamp2 TRIM49C Mast4 Pak1 Nrip1 Sdsl Dlg4 Mr1 Ctsb Slc27a2 Notch3
Pbx3 Zdhhc14 Sema3c Ctsf Fto PNPLA4 Tubb4a Arpc5 Ifi44 Efhd1 LOC100134868 Ephx4 OR8G5 H3f3b Cystm1 Ccdc47 Lum Itm2c Mesp1 Peli2 Ppic Mylip Tmem181a P3h2 Cnga1
Sap18 Ncam2 Inhbb Pik3cb Eci2
